Organism: Homo sapiens
Source: Enrichr library LINCS L1000 Chem Pert
Set type: genes differentially expressed after treatment with a drug or compound
Resource: https://clue.io/

Up-regulated or higher (44):
- AKAP12 (A-kinase anchoring protein 12)
- AKR1C3 (aldo-keto reductase family 1 member C3)
- ASRGL1 (asparaginase and isoaspartyl peptidase 1)
- CKB (creatine kinase B)
- CRIP1 (cysteine rich protein 1)
- CRYM (crystallin mu)
- CSRP2 (cysteine and glycine rich protein 2)
- DUSP2 (dual specificity phosphatase 2)
- EDNRB (endothelin receptor type B)
- EGR3 (early growth response 3)
- ETNPPL (ethanolamine-phosphate phospho-lyase)
- FASTKD5 (FASTK mitochondrial RNA regulator 5)
- FLRT3 (fibronectin leucine rich transmembrane protein 3)
- FRZB (frizzled related protein)
- GAL (galanin and GMAP prepropeptide)
- GAS7 (growth arrest specific 7)
- GATA2 (GATA binding protein 2)
- GOLM1 (golgi membrane protein 1)
- GPC3 (glypican 3)
- GULP1 (GULP PTB domain containing engulfment adaptor 1)
- ISG15 (ISG15 ubiquitin like modifier)
- KLF10 (KLF transcription factor 10)
- MAN1A1 (mannosidase alpha class 1A member 1)
- MAOB (monoamine oxidase B)
- MOXD1 (monooxygenase DBH like 1)
- MSLN (mesothelin)
- MSX1 (msh homeobox 1)
- NEFL (neurofilament light chain)
- NEFM (neurofilament medium chain)
- NR4A3 (nuclear receptor subfamily 4 group A member 3)
- PLP1 (proteolipid protein 1)
- PRUNE2 (prune homolog 2 with BCH domain)
- RGS4 (regulator of G protein signaling 4)
- SCGB2A1 (secretoglobin family 2A member 1)
- SGCB (sarcoglycan beta)
- SLIT2 (slit guidance ligand 2)
- SOSTDC1 (sclerostin domain containing 1)
- SYBU (syntabulin)
- SYT1 (synaptotagmin 1)
- TAC1 (tachykinin precursor 1)
- THSD7A (thrombospondin type 1 domain containing 7A)
- TNC (tenascin C)
- TYRP1 (tyrosinase related protein 1)
- WFDC2 (WAP four-disulfide core domain 2)

Down-regulated or lower (31):
CPE ZHX2 SRGN OBSL1 AURKA IGKV4-1 CREB1 IGLJ3 DHRS2 TSPAN4 IGLV2-23 IGKC PURA CASP2 OPN3 GPATCH8 SPP1 CDC25B RAD21 CEP55 TM4SF1 IGHD RBM34 PBX1 HES1
TBC1D31 IGLV3-19 JADE2 COL1A2 IGKV1-5 IGHM

Set: LJP005 SKBR3 3H-PF-431396-0.37
